Organism: Homo sapiens
Source: Harmonizome dataset LINCS L1000 CMAP CRISPR Knockout Consensus Signatures
Set type: gene perturbation
Association: gene-gene associations by differential expression of gene A following perturbation of gene B
Measurement: gene expression by L1000 assay

Increased expression (249):
GAPDH, MAGEA3, PTCH1, SLIT2, GNAS, NID1, MGP, MSLN, MAGEA12, FOXF1, MTUS1, GLOD4, TM9SF3, A2M, IGF2BP3, CD93, MXRA5, COL15A1, IFI27, GOLGA8A, CPT1A, AKR1B10, NEAT1, AGR2, SYNGR3,
L1CAM, BRD2, RGS5, ID1, MGLL, AHNAK, IGFBP5, MSX1, ZDHHC11, MBD1, EIF4G1, PAPSS1, MFAP4, C7, USP7, MYH11, CES1, GSTA1, OLFM1, COL3A1, NCOA6, CCN2, ADCY9, PLAT, NBPF10,
INSR, HOXC6, TNS3, SPINK1, AQP3, SOBP, SFTPB, CXADR, FOXF2, MECOM, HDAC1, MAGEA1, SRSF1, COL6A1, SETD5, EMP2, NR2F1, ZMIZ1, CLEC2B, MATN2, CFD, PODXL, SMARCC2, TMEM176B, PNN,
TFDP1, ANXA5, AKR1C2, VWF, PDGFRA, TPPP3, TIMP1, REV3L, PLXNA1, VPS28, BST2, LAMB1, ATP1A1, TRPM4, COL14A1, KANK2, MX2, VCP, LMO2, AKR1C1, CTSA, RUNX1T1, GOLPH3, SQLE, UBR5,
SNX1, PRSS12, SDC2, SERPINA5, TXN, PRNP, FZD6, TIMP3, CHKA, FAM120A, DMD, PANK3, AKR7A2, ALDH1A1, DHRS2, OXTR, MEIS1, FABP1, TGFBR3, WIF1, NCOR2, WNK1, IRS1, ITGA6, PTPRN2,
CD163, PKD1P1, CASK, IFIT1, RCOR1, KTN1, EIF5B, C2CD5, EMP1, DUSP7, NDNF, LAMA5, LAMA4, KIAA0232, LRRFIP1, RBMS1, EFNA1, TMEM100, ANO1, FGFR3, PUM1, BRD4, PURA, KMT5B, ARHGEF12,
PLXNA2, PIK3C2B, IRAK1, PROS1, KCNK3, SMAD6, ARHGEF40, FGFR1, MED1, CHD4, OSR2, DDX3X, STC1, THSD7A, FCGBP, MTMR11, PPL, LRP5, PCDH17, SPARCL1, GPC3, HS2ST1, ARFGEF2, SRSF4, SLC7A11,
TFPI, KIF14, GPX2, MEN1, CEACAM5, MUC4, KMT5A, NLGN4X, GABRE, NPIPA1, HSD17B2, PABPC3, TKTL1, CYP4B1, PCGF3, ROCK1, CD302, FILIP1L, HNRNPA2B1, SFTPC, PITX1, PRDX2, ZC3HAV1, CXCL14, NFKBIA,
TIMM17B, PLSCR4, TBX3, ATP1B3, LAMA2, COX6C, MAN2A1, HNRNPM, EDN3, GATA6, RBM6, MTA1, NNT, FBLN1, FOXN3, SYNM, NR2F2, KLC1, U2AF1, ASAP1, CBX1, PBK, LGALS4, PRPF8, MPZL2,
CDIPT, ERBB3, HNRNPD, TCF12, EPB41L3, CHGB, SASH1, PSMD11, TFF3, EPHB2, CDH5, ZBTB35, LPCAT1, ADGRF5, ACKR3, ROBO1, CRISPLD2, USP13, PRDX1, PLPP2, EEF1A2, PCSK5, RHOBTB3, CHSY1

Decreased expression (250):
LTF, S100A9, S100A8, CST7, LCN2, TARP, SNCA, SELL, MMP9, HBD, PTK2, S100A12, DNMT3A, CPA3, MICAL2, MMP8, CEACAM8, PDZK1IP1, AZGP1, CSTA, FIS1, ARG1, BCL2A1, CXCL13, GMPR,
CHI3L1, CD52, EREG, DEFA4, MPO, LXN, ARMCX1, CRYAB, STEAP1, CD9, CYBB, CAMP, ITGAM, MNDA, TCL1A, ALOX5, SLC15A2, ICA1, LSP1, TRMT2B, BPI, CITED2, BIN1, FCN1, H1-2,
TUBB2A, PRKAR2B, LST1, GCA, ANO10, BANK1, CLC, PLP1, IGLL1, CTSS, ORC5, TRIP6, PSMB9, TPM4, ZDHHC6, CD48, CEMIP, BCL11A, RNF144A, PPP3CB, IL2RG, CXCL12, DNTT, GPX1, TPD52L1,
EAF2, RNF125, FAM30A, IDO1, CTSG, BIRC3, APOBEC3G, BBOX1, CLEC4A, COX7A1, DEPTOR, DHDDS, CD2, MAP7, CDH3, UROD, GJA1, ALOX5AP, SH3BGR, PHLDA2, MRPS16, LCK, HTRA1, GALNT1, MFAP3L,
CTSW, MS4A3, CDK14, QPCT, EIF5A, CD84, TIMM22, ELANE, PPP2R3C, GSTO1, BLVRB, QRSL1, H2AC6, ALOX15B, DCT, ARHGAP22, ALAS2, DNAJB9, ASNS, AIF1, SIDT1, GZMK, NNMT, INHBA, FPR1,
SIRT3, FCER1A, SOD2, ABHD5, TNIP1, POLE3, CD38, RNASE3, GOLT1B, CA2, FABP7, SSR3, YPEL5, PRKCQ, TFDP2, BEX4, CYFIP2, PLGRKT, CXCL9, TNFAIP8, SLC5A6, C1orf54, CYP1B1, TIMM9, SYNE1,
RNASE2, GYG1, MS4A1, FYB1, PRKACB, EVI2A, RRAGD, ATP8A1, H1-0, RCAN1, BTN3A1, COG7, TPST2, TRIB2, UGP2, RHOB, PSTPIP2, NPIPB3, MRPS10, MGAM, AHSP, MSMO1, ZNF652, CAPN3, MMP7,
ACP5, TENT5C, RASGRP1, CD8A, PTK2B, CXCL11, PRTN3, CAPG, GNG7, CD69, CD200, CSGALNACT1, CRYM, POLR2D, NMB, STK26, HLA-DQA1, BSPRY, RHOH, STAT4, ZNF226, CEP15, PGLYRP1, XCL1, FST,
LTB, PADI2, SLC17A5, BPGM, SPCS3, LYRM4, SULF1, PRG2, ZIC1, CDC37L1, ORC4, GLIPR1, MCUB, CD3D, PADI4, HACD1, ZBTB18, ADD3, PPBP, SUGCT, ABCC4, GPM6B, BIN2, TPSAB1, TFEC,
IFT46, SMURF2, NAMPT, PROM1, DSE, UCHL1, SNX6, SLC44A4, ATP8B1, NFE2, SIRT5, CTSD, GALNT3, RLIG1, CD86, SPINK2, ZNF394, MCM6, DCUN1D4, RRAS, JMJD6, ICAM2, OCRL, FCMR, CD59

Set: SLFN11
schlafen family member 11.  (NCBI Entrez Gene Database, 91607)
Link: https://ncbi.nlm.nih.gov/gene/91607
